Gene list: CRCGN014_HEPG2_24H:N17
Species: Homo sapiens
Database: Harmonizome dataset Carcinogenome Chemical Perturbation Carcinogenicity Signatures
Description: 4,4'-methylene-bis(2-chloro?aniline) 38.8 um perturbation at 24 h in HEPG2 (Carcinogenome)
Set type: small molecule perturbation
Association: gene-small molecule perturbation associations by differential expression of gene following small molecule perturbation
Measurement: gene expression by L1000 assay

Increased expression (36):
- MYLK (myosin light chain kinase)
- MAP7 (microtubule associated protein 7)
- STK10 (serine/threonine kinase 10)
- P4HTM (prolyl 4-hydroxylase, transmembrane)
- UBQLN2 (ubiquilin 2)
- TRIB3 (tribbles pseudokinase 3)
- RPP38 (ribonuclease P/MRP subunit p38)
- PNKP (polynucleotide kinase 3'-phosphatase)
- INPP4B (inositol polyphosphate-4-phosphatase type II B)
- DDIT4 (DNA damage inducible transcript 4)
- EVL (Enah/Vasp-like)
- RAB21 (RAB21, member RAS oncogene family)
- MAPKAPK5 (MAPK activated protein kinase 5)
- IKBKE (inhibitor of nuclear factor kappa B kinase subunit epsilon)
- NR3C1 (nuclear receptor subfamily 3 group C member 1)
- EIF4EBP1 (eukaryotic translation initiation factor 4E binding protein 1)
- RFNG (RFNG O-fucosylpeptide 3-beta-N-acetylglucosaminyltransferase)
- CLPX (caseinolytic mitochondrial matrix peptidase chaperone subunit X)
- ABCC5 (ATP binding cassette subfamily C member 5)
- STIMATE (STIM activating enhancer)
- CTSL (cathepsin L)
- ABHD6 (abhydrolase domain containing 6, acylglycerol lipase)
- NPDC1 (neural proliferation, differentiation and control 1)
- MTHFD2 (methylenetetrahydrofolate dehydrogenase (NADP+ dependent) 2, methenyltetrahydrofolate cyclohydrolase)
- ABHD4 (abhydrolase domain containing 4, N-acyl phospholipase B)
- DIPK1A (divergent protein kinase domain 1A)
- PCK2 (phosphoenolpyruvate carboxykinase 2, mitochondrial)
- SFTPB (surfactant protein B)
- CDC45 (cell division cycle 45)
- CYB561 (cytochrome b561)
- NOSIP (nitric oxide synthase interacting protein)
- RPS6KA5 (ribosomal protein S6 kinase A5)
- NUCB2 (nucleobindin 2)
- PRR15L (proline rich 15 like)
- HERPUD1 (homocysteine inducible ER protein with ubiquitin like domain 1)
- BAZ2B (bromodomain adjacent to zinc finger domain 2B)

Decreased expression (40):
PLK1, PSRC1, TLCD3A, NUP85, DNM1L, CASP7, CDK1, PCCB, UBE2C, MELK, MYBL2, LSM6, LDHD, CDC25B, PPP2R3C, TARBP1, PKIG, TOP2A, AURKB, SUV39H1, GOLT1B, CCNA2, PLEKHJ1, ICAM3, POLE2,
OXSR1, YKT6, TCERG1, CDC20, NEIL3, HAT1, BIRC5, YME1L1, NRIP1, SLN, CDCA3, POLR1A, RECQL4, PGAM4, VDAC1
